Organism: Homo sapiens
Source: Harmonizome dataset LINCS L1000 CMAP Signatures of Differentially Expressed Genes for Small Molecules
Set type: small molecule perturbation
Association: gene-small molecule associations by differential expression of gene following small molecule perturbation
Measurement: gene expression by L1000 assay

Increased expression (22):
1060P11.3, ACSL5, ADIRF, ALCAM, AMDHD2, ANK3, CAST, CAV1, CXADR, DKK1, GULP1, HLA-DQA1, KCNMA1, MME, MYH11, PRKCB, PRUNE2, RUBCNL, SEMA3C, STEAP1, TSPAN8, WIF1

Decreased expression (34):
CD69, NFKBIA, CDCA4, JUNB, PHLDA1, JUN, RHOB, TOB1, FNDC3B, CDKN1B, ZFP36, HMOX1, EIF4A1, ATF3, DNAJB1, FZD7, GATA2, CCT2, CDC25A, IER2, MAFF, PROM1, DUSP2, SIK1, TIPARP,
MYC, HSPA1A, DNAJB9, MTSS1, EZR, HILPDA, MAT2A, SLC2A3, RGCC

Set: BRD-K19220233_JNK-9L_BT20_3_h_10_um
